Hormone Requires Brg1-Mediated Deposition GSE83785 4
Homo sapiens, Enrichr library RNAseq Automatic GEO Signatures Human

Study: GSE83785
Set type: genes differentially expressed between conditions of a GEO RNA-seq study

Up-regulated or higher (250):
AKT1, PITX1, PBXIP1, MXRA8, MICAL3, SCAF1, LENG9, NPDC1, SLC23A1, NUDT17, SCAMP4, ZDHHC1, PPP1R1B, USP42, ABCA2, NHERF2, ATP2A3, KDM2B, NECAB2, ILDR1, ANO1, NBEAL2, IL17RC, LATS2, ATPSCKMT,
SPTBN2, AC007325.2, ROM1, MYO1D, PACSIN3, SOX9, MBOAT7, NOLC1, NDN, OGFR, ZNF765, MAPK15, PNPLA7, XAGE1A, CALR, PCP4L1, ZNF688, CTSZ, NXPH4, ZNF664, HCFC1, TESK1, FOXJ1, TBC1D9B, DDAH2,
PTMS, CHERP, BICRA, ARID3C, RSPH1, LRRC45, TAF15, ADAMTS7, AGRN, DCBLD2, AUTS2, HNRNPH3, BCL9L, TECPR2, ATXN2L, ZNF468, BRD3, TAPBP, ABCA3, GPNMB, MTA1, MAP3K6, HTATIP2, OSBPL5, SCNN1B,
PLEKHH1, SNCG, MPND, CFAP36, PROM2, MBD6, EML3, GLE1, TMX3, PARP16, FGFR4, RABL6, SLC39A11, ZC3H3, MTSS2, RRBP1, SORBS3, RAB11FIP3, C6orf47, ADPRHL1, MED15, SAFB2, FGFR3, ARHGAP4, VPS9D1,
ACTA2, ZNF585B, INAFM1, RILPL1, TLE5, GABRB3, IRS2, PACS1, ATN1, VCX, H2BC5, RNF208, APOD, GDI1, ZNF628, CDC20B, RHPN1, ZNF589, UNC45A, C6orf132, PRMT6, ZFYVE28, PAPSS2, NFIC, MYEF2,
AKT1S1, ZSCAN29, TINAGL1, MARK4, TMEM94, MGRN1, CTSA, PERP, BCORL1, MESD, CREBL2, ENSA, RCC1L, ZC3H18, KIF1C, MYH14, TRIOBP, MYRIP, TCOF1, RNF44, ZNF865, RAPGEF1, ACO2, CTB-50L17.10, GALNT3,
AMOT, PPDPF, PLXNB3, LRFN3, SLC2A13, PCNX3, PTPRF, SLC24A3, SRRM1, VOPP1, UPK3B, DENR, CYP1A2, SLC9D1, SKI, MYH9, SLC33A1, MAN2B1, SART1, FLII, STEAP3, PRKCSH, PADI2, WDR24, LIAT1,
SHB, OCEL1, REEP6, ELAPOR1, SIX5, SCRIB, WBP11, CSTPP1, SAMD4B, IFT27, ABC13-47488600E17.1, ADCY9, SULT1A1, INTS1, ZNF629, EHD2, POM121C, TMEM41B, IFT54, KCNC1, GANAB, EVPL, TVP23B, P2RX2, CEP20,
LTBP3, DGLUCY, PFKL, PIR, ZBTB7A, DOCK6, REXO1, ULK1, B4GALNT1, GATAD2A, MRFAP1L1, ZNF358, DBNDD1, COL18A1, MED11, FMO4, PLA2G12A, ZC3H4, TAF13, LONP1, C9orf78, SEZ6L2, RAB5A, CCDC9, BRPF1,
TTYH3, XAGE1B, SELENON, CLIC3, ADGRL2, MOB3A, ZNF750, LAMP1, ACER1, ESPN, CTTN, RAD23A, CCDC159, H6PD, ENTPD2, HMG20B, PLA2G7, CBFA2T3, SH2B1, EPN1, ZBTB4, CNPY4, LTBP2, SAMD1, TBKBP1

Down-regulated or lower (250):
AC010970.2, AC013461.1, AGR2, AK2, ALDH3B2, ALG14, ALOX15, ANLN, ANXA3, APOBEC3B, ASF1B, ATG5, ATP5F1C, ATP6V1G2, ATR, ATXN10, AURKA, B2M, BCDIN3D, BIRC5, BRIP1, BUB1B, BZW2, C1GALT1C1, CAP1,
CAPZA1, CBX3, CCNA2, CCNB1, CCNB2, CCT2, CCT3, CCT8, CDC27, CDCA5, CDCA8, CDK1, CDKN3, CENPA, CENPU, CENPW, CEP55, CHCHD1, CHMP4C, CIP2A, CKS1B, CKS2, CLNS1A, CNDP2, COA1,
COA5, COQ5, COX7C, CYP4Z2P, DCLRE1A, DCTPP1, DDIAS, DDX39A, DHX40, DIAPH3, DSCC1, EEF1A1P12, EEF1B2, EFEMP1, EIF4G2, EMC3, ENTPD3, EOGT, ESPL1, EXO1, EXOG, FAM111B, FAM162A, FAM3B, FANCA,
FANCB, FANCI, FIRRM, FMOD, FXYD3, GDE1, GDI2, GIT1, GLA, GMNN, GTSE1, H1-2, HEXA, HINT1, HJURP, HLA-DRA, HLA-DRB1, HOPX, HUS1, IARS1, IGBP1, IPO5, IPPK, IQGAP3, ISG20,
KDELR3, KIF18A, KIF23, KIF2C, KIFC1, KNG1, KRT8, KRTAP3-1, KYAT3, LMBR1L, LYN, MAGED2, MASTL, MATN3, MCFD2, MCM3, MCM4, MCU, MDH1, MELK, MGP, MRPL19, MRPL21, MRPL39, MRPL48,
MRPS11, MRPS28, MRRF, MT-ATP6, MT-CO2, MT-CO3, MT-ND2, MT-ND4, MT-ND4L, MTATP6P1, MTCO2P12, MTND1P23, MTND2P28, MTRNR2L10, MTRNR2L12, MTRNR2L4, MTRNR2L8, MUC16, NCAPG, NCF2, NDUFA2, NDUFA9, NEIL3, NEK2, NIPA1,
NME1, NUF2, NUSAP1, OCLN, OIP5, OVOL1, PBK, PCDHA11, PCLAF, PCNA, PDZK1, PGK1, PIMREG, PLAAT4, PLK1, POLE3, PON3, PPIA, PPIE, PRC1, PRKAG1, PROCR, PTPN14, PTTG1, PWWP3B,
RAB32, RACGAP1, RAD51, RAD51AP1, RAP1GDS1, RBBP8, RBMS1, RBX1, REV3L, RMI2, RNF7, RP11-286N22.8, RP11-403F21.4, RPA2, RPL14, RPL21, RPL34, RPL35A, RPL41P2, RPL7, RPL9, RPL9P8, RPS15A, RPS20, RPS27A,
RPS3A, RPSAP53, RRM1, RRM2, S100A4, S100PBP, SDF2, SDHAF2, SECTM1, SENP5, SEPTIN2, SERPINA6, SFXN4, SGO1, SHCBP1, SKA1, SKA3, SLC31A1, SLC37A3, SLC9A6, SMIM22, SPC25, SPINK4, SPTLC1, STMN1,
SUPT4H1, TAGLN2, TAP2, TARS1, TATDN2P2, TFF1, THEM4, TIMP1, TK1, TMCO1, TMEM106C, TMEM138, TMSB4X, TNNC1, TPX2, TRAIP, TROAP, TSPAN1, TUBA1B, TYMS, UBE2C, UBE2T, UBXN8, WDR77, XRCC5
